CPC011 VCAP 24H-taxifolin-(+)-10.0
Homo sapiens, Enrichr library LINCS L1000 Chem Pert

Set type: genes differentially expressed after treatment with a drug or compound
Resource: https://clue.io/

Up-regulated or higher (24):
CA4, ASB4, EPB41L2, DYRK1B, ARHGAP15, EEF1D, CYP2A7, ACTL8, CCL18, DPYSL4, WDR26, CD74, FYN, CPOX, BHLHE40, CPNE6, ADAMTS8, ACTL7B, GPR161, MLEC, ALG12, CTSS, CORO1A, PROS1

Down-regulated or lower (16):
AGXT ANXA2P1 ATP8B2 BTF3P11 CASP10 CD7 CDKN2D CYLC1 EID1 ELL HADHA HTR3A LILRA6 NENF SLC26A1 XPO6
